Set: BRD-K37865504_-666_NPC_24.0_h_10.0_um
Species: Homo sapiens
Database: Harmonizome dataset LINCS L1000 CMAP Signatures of Differentially Expressed Genes for Small Molecules
Set type: small molecule perturbation
Association: gene-small molecule associations by differential expression of gene following small molecule perturbation
Measurement: gene expression by L1000 assay

Increased expression (105):
KLF9 KRT17 DUSP1 CAV2 ATF3 MTHFD2 TACSTD2 SQSTM1 MAFF MT1X SPP1 NUPR1 ZYX ITGA3 TUBB6 CD74 FXYD5 MSRA ITGB6 MMP7 FOLR1 HLA-DQA1 DIPK1A SLC6A14 EPS8
NIBAN1 WBP2 KRT18 AHNAK SLC38A2 STC1 GRB10 MICAL2 ANXA1 HSPA2 SERPINE1 SYNJ2 SORBS2 HERPUD1 ITGA5 PMAIP1 MET ATP1B1 SERPINA3 NAV2 LYST MT1E SAT1 EIF4EBP1 TM4SF1
LTF GPNMB IL6ST CSRP1 PLPP2 NEDD4L MAN1A1 IQGAP1 RAB32 KRT14 DDIT4 CD9 DUSP3 KYNU FLT3 GOT1 F2RL1 CD44 ARID5B TNFRSF12A TNFRSF21 MAP1B PRKCA S100A10 1060P11.3
GADD45A GABRP MICALL1 FILIP1L CNN3 ETS1 CAV1 TPM4 FOSL2 FOSL1 MT1M GLS PLS3 PRSS23 LRRFIP1 KLF7 XIST CD55 CTTN TPM1 MCTP1 GLIPR1 IGHM TFPI2 MT1HL1
CCL20 ILK TXNRD1 MT1F TAGLN2

Decreased expression (116):
- ADGRG2 (adhesion G protein-coupled receptor G2)
- PBX1 (PBX homeobox 1)
- FOXF1 (forkhead box F1)
- TMEM100 (transmembrane protein 100)
- PLAGL1 (PLAG1 like zinc finger 1)
- TMEM97 (transmembrane protein 97)
- MCM2 (minichromosome maintenance complex component 2)
- ITGB5 (integrin subunit beta 5)
- PCLAF (PCNA clamp associated factor)
- CTSL (cathepsin L)
- RARRES2 (retinoic acid receptor responder 2)
- MARCKSL1 (MARCKS like 1)
- CSE1L (chromosome segregation 1 like)
- UNG (uracil DNA glycosylase)
- NEFH (neurofilament heavy chain)
- SNHG14 (small nucleolar RNA host gene 14)
- ZWINT (ZW10 interacting kinetochore protein)
- C2CD5 (C2 calcium dependent domain containing 5)
- ILF3 (interleukin enhancer binding factor 3)
- TYMS (thymidylate synthetase)
- MEIS1 (Meis homeobox 1)
- NREP (neuronal regeneration related protein)
- NAE1 (NEDD8 activating enzyme E1 subunit 1)
- PRDX2 (peroxiredoxin 2)
- ADO (2-aminoethanethiol dioxygenase)
- GREB1 (growth regulating estrogen receptor binding 1)
- MCM3 (minichromosome maintenance complex component 3)
- BST2 (bone marrow stromal cell antigen 2)
- EIF1AY (eukaryotic translation initiation factor 1A Y-linked)
- KDM5D (lysine demethylase 5D)
- HMGB3 (high mobility group box 3)
- RFC5 (replication factor C subunit 5)
- H2AX (H2A.X variant histone)
- TIMELESS (timeless circadian regulator)
- NR2F1 (nuclear receptor subfamily 2 group F member 1)
- FZD7 (frizzled class receptor 7)
- FBLN1 (fibulin 1)
- REC8 (REC8 meiotic cohesin complex component)
- MCM7 (minichromosome maintenance complex component 7)
- TFF3 (trefoil factor 3)
- RPS4Y1 (ribosomal protein S4 Y-linked 1)
- VCAN (versican)
- PCNA (proliferating cell nuclear antigen)
- PAFAH1B3 (platelet activating factor acetylhydrolase 1b catalytic subunit 3)
- EGR2 (early growth response 2)
- CEMIP2 (cell migration inducing hyaluronidase 2)
- GAS1 (growth arrest specific 1)
- VCAM1 (vascular cell adhesion molecule 1)
- PIK3C2B (phosphatidylinositol-4-phosphate 3-kinase catalytic subunit type 2 beta)
- MAF (MAF bZIP transcription factor)
- AURKB (aurora kinase B)
- DUT (deoxyuridine triphosphatase)
- GINS2 (GINS complex subunit 2)
- MCM5 (minichromosome maintenance complex component 5)
- PDGFRA (platelet derived growth factor receptor alpha)
- AKAP7 (A-kinase anchoring protein 7)
- MAN2B1 (mannosidase alpha class 2B member 1)
- CCL4 (C-C motif chemokine ligand 4)
- RCN2 (reticulocalbin 2)
- RPA1 (replication protein A1)
- CDC25A (cell division cycle 25A)
- TUBB (tubulin beta class I)
- ETV1 (ETS variant transcription factor 1)
- GINS1 (GINS complex subunit 1)
- CCNA2 (cyclin A2)
- COL3A1 (collagen type III alpha 1 chain)
- BRCA1 (BRCA1 DNA repair associated)
- CDH1 (cadherin 1)
- TSPAN3 (tetraspanin 3)
- H1-10 (H1.10 linker histone)
- ASCL1 (achaete-scute family bHLH transcription factor 1)
- GPC3 (glypican 3)
- PHLDA1 (pleckstrin homology like domain family A member 1)
- POLE2 (DNA polymerase epsilon 2, accessory subunit)
- SOX11 (SRY-box transcription factor 11)
- PDIA3 (protein disulfide isomerase family A member 3)
- RRM2 (ribonucleotide reductase regulatory subunit M2)
- TOP2A (DNA topoisomerase II alpha)
- NFIL3 (nuclear factor, interleukin 3 regulated)
- PTCH1 (patched 1)
- FABP5 (fatty acid binding protein 5)
- HMGB2 (high mobility group box 2)
- RECK (reversion inducing cysteine rich protein with kazal motifs)
- CD69 (CD69 molecule)
- PNMA8A (PNMA family member 8A)
- EZH2 (enhancer of zeste 2 polycomb repressive complex 2 subunit)
- MYCN (MYCN proto-oncogene, bHLH transcription factor)
- PTGIS (prostaglandin I2 synthase)
- SET (SET nuclear proto-oncogene)
- MARCKS (myristoylated alanine rich protein kinase C substrate)
- FRZB (frizzled related protein)
- CDH11 (cadherin 11)
- RRM1 (ribonucleotide reductase catalytic subunit M1)
- LIG1 (DNA ligase 1)
- LGALS3BP (galectin 3 binding protein)
- GALC (galactosylceramidase)
- PTPRN2 (protein tyrosine phosphatase receptor type N2)
- IGFBP3 (insulin like growth factor binding protein 3)
- IVNS1ABP (influenza virus NS1A binding protein)
- RPS11 (ribosomal protein S11)
- RBBP4 (RB binding protein 4, chromatin remodeling factor)
- DDX3Y (DEAD-box helicase 3 Y-linked)
- DACH1 (dachshund family transcription factor 1)
- LUM (lumican)
- TSPAN13 (tetraspanin 13)
- ABAT (4-aminobutyrate aminotransferase)
- SOX4 (SRY-box transcription factor 4)
- EFEMP1 (EGF-like fibulin extracellular matrix protein 1)
- ISL1 (ISL LIM homeobox 1)
- EPHA3 (EPH receptor A3)
- DTL (denticleless E3 ubiquitin protein ligase adapter)
- LXN (latexin)
- TCF4 (transcription factor 4)
- NDN (necdin, MAGE family member)
- MYH10 (myosin heavy chain 10)
- MCM6 (minichromosome maintenance complex component 6)
